Set: Naltriben
Species: Homo sapiens
Database: Enrichr library LINCS L1000 Chem Pert Consensus Sigs
Set type: genes differentially expressed after treatment with a drug or compound
Resource: https://maayanlab.cloud/sigcom-lincs/#/Download

Up-regulated or higher (246):
ABCE1 ACAT2 ACOX1 ADAMTS5 ADAT1 ADGRF5 ADGRL4 ADIRF ADO AFF1 AGO2 AHR AKR1B10 ALDH1A2 ANGPT2 AOC1 AQP3 ARHGAP29 ASAP1 ATMIN ATP6V1B2 BAHCC1 BEX3 BEX4 BMP4
BOP1 CA2 CANT1 CAST CBR3 CCDC47 CCK CCNF CD200 CD209 CD36 CD93 CDC20 CDC25A CDC27 CDC45 CDH1 CDH5 CDKN1B CEBPA CGRRF1 CHP1 CLDN5 CLEC11A CLGN
CLTB CPE CPVL CRABP2 CRISPLD2 CRK CTSW CXCL12 CYCS DAAM1 DCTD DDN DDX10 DDX21 DEGS1 DHRS11 DHRS2 DKK1 DPH2 DPYD DUSP7 EDNRB EGR3 EHD4 EIF4A3
EIF4EBP2 EIF5B ERI2 F2RL1 FABP5 FCHO1 FGL2 FJX1 FKBP5 FRZB G0S2 GABRA2 GAS2 GNAL GNPTAB GPRC5B GPX3 GREB1 GUCY1A1 HERC5 HMGCS1 HP HPRT1 HSD11B2 HSPA1A
HSPH1 ID4 IFRD2 IGF1R IGHMBP2 IGLL1 IL6R IMPDH2 IQGAP2 ISG20L2 JMJD6 JPT1 KCTD12 KDR KLF2 KLHL21 KLK6 KLK7 KPNA2 LAMP5 LAP3 LDAH LHFPL6 LMO2 LPL
LRP8 LY6E LY6H LYPD1 MAF MAFB MAL MARCKS MAST3 MAT2A MATN2 MCAM MEOX1 MFSD12 MMD MSLN MSMO1 NAA15 NCK2 NEFH NEIL3 NID1 NOLC1 NR2F1 NR2F2
NRP1 NSG1 NUP62 NUP85 NUP93 OLFM4 OPN3 OTUD4 PAEP PCDH8 PCK1 PCSK1N PDLIM4 PDZD2 PDZRN3 PEG10 PEG3 PFKP PGAM1 PHF20 PI3 PLAT PLK2 PLVAP PLXNC1
PNMA1 PNPO POLG2 PRKAR2B PRKDC PRNP PRPH PRSS3 PSMD11 PTGER2 PTGER3 PTGER4 RANBP6 RAP2A RAP2B RGS4 RGS5 RNF167 S100A10 SACS SCML1 SEH1L SFMBT1 SFRP1 SH2B3
SIRT3 SKAP2 SLC25A32 SLC26A3 SLC37A4 SLC39A4 SLC7A8 SLK SMAD2 SMC1A SNAI2 SNCA SPARCL1 SPINK1 SPOCK2 SPON1 SPRY1 SRM SST SUZ12 SV2B TAC1 TCF15 TEX10 TFF1
TFPI2 TIAM1 TMEM164 TMEM255A TMEM38B TRIM36 TSC22D2 TUBG1 TYROBP UBE2G2 USP7 VPS28 VWF WAPL WT1 ZBTB10 ZC3H13 ZCCHC2 ZFPM2 ZG16 ZNF185

Down-regulated or lower (242):
KCNS3, PIK3IP1, PGAP3, SLC15A2, KDM5D, MB, LCK, COL4A5, CSF2RB, CNN2, E2F2, TXNIP, BLNK, TRAF3IP2, PRAME, GALNT7, PVALB, TNNC1, ANOS1, NOP53, ACTA1, CYB5R1, CACNA2D2, LTF, CXCL5,
COL11A1, CCN2, TMED3, HEBP2, DUOX1, CD19, RHOH, CD27, OPHN1, EFHC1, ALCAM, COL9A2, PTHLH, BIN1, PFDN4, MLPH, APOD, ADAM28, GPC4, ACTC1, FTH1, HBB, AKR1C3, GGTLC1, IL32,
EZR, ASNS, VEGFA, DYNLT1, QSOX1, FCN3, VPREB3, TPD52L1, RASSF2, IRF6, TRIB3, RFNG, IFT20, LMO4, SPSB3, ZNF586, DENND1B, CPA3, PSMD5, ALOX5, LMO3, TCL1A, DNAJB2, C1RL, ALOX5AP,
COMT, LPCAT1, ISG20, DMPK, TRAF5, ZDHHC11, PLEKHJ1, SMYD3, RPS27L, FMO3, RELB, BCAS4, CPB1, CXCL8, VAMP1, GGT1, MACROD1, POLD4, EPN2, CRYAB, PLSCR3, KRT19, DCLK1, DES, RUBCNL,
ALDH1A1, IL16, FBN2, PMM2, CYB5R2, MS4A1, VTCN1, MYL1, AIM2, DNAJC10, STK38L, SPOCK1, KCNJ15, DST, RGS13, CD48, COL1A2, RTN2, IER2, RBP1, NEBL, MRPL48, ORAI3, MEF2C, HS3ST1,
ACYP2, CYP26A1, TRIM2, CEACAM6, ATP6V0E2, SCGB1A1, TSPAN1, TTN, SELENOP, BTG2, MZT2A, TBCB, TBX3, TMEM258, CD52, CLIC4, LIMCH1, MTCL1, STAP1, PSAT1, EDEM1, IFITM1, LASP1, NCALD, FBN1,
OSBPL10, GRIA2, SYNE2, GZMB, ABLIM1, DLK1, TSPAN13, HIP1R, TLE5, SAT1, LBH, PBX1, EPS8L2, EAF2, PBXIP1, CCDC28A, PRKCQ, CDK2AP2, LMCD1, VLDLR, DSTN, CD59, SCD5, CFH, ATF4,
CLU, FUCA1, UPK1B, BANK1, DDX17, PHKA1, LGR5, COL3A1, SEL1L3, DRAM1, NNMT, RGS10, PAQR6, ENPP4, HLA-DOB, MT1F, CSTA, S100P, TNFSF10, FKBP11, MAGEA3, MMP7, HSPB8, PERP, NUPR1,
MAP3K7CL, ERBB4, LEPR, SERPINA3, ITPR3, ANO10, STK39, CYP4B1, HOPX, CDK14, SSBP2, CD79B, P4HB, S100A8, TGM2, COMMD3, KRT23, JCHAIN, BASP1, PLPP2, HPGD, MT1X, BAG2, SDC4, LRP2,
GRK5, GYPC, PAX5, POLR1D, LMBRD1, ALDH3A2, MSMB, TPM2, SLC44A4, GADD45B, BTG1, MAP7, MAGED2, HDDC2, CCDC91, SNX7, TENT5A
